Set: Brimonidine_MIA PaCa-2
Species: Homo sapiens
Database: Harmonizome dataset Tahoe Therapeutics Tahoe 100M Perturbation Atlas
Description: Brimonidine perturbation in MIA PaCa-2 cell line (Tahoe Therapeutics)
Set type: drug perturbation
Association: gene-drug perturbation associations by differential expression of gene following drug perturbation
Measurement: gene expression by RNA-seq

Increased expression (100):
MT2A, PSD3, GPRC5A, SLC4A7, MT1E, KMT2E, WWTR1, PTPN12, TM4SF1, IGF2BP3, GBE1, TXNRD1, IMMP2L, CAPRIN2, ASAP1, SLC20A1, ANGPTL4, MT1X, ATP2B4, STAT1, VMP1, TSC22D1, BCAR3, HSP90AA1, BIRC3,
GPAT3, TP63, RTN4, HIVEP3, SERPINE1, NPAS2, EMP1, NFAT5, FOSL1, SDK1, SERPINA3, GCLM, ZMYND8, FMNL2, AGAP1, SHC1, PRELID2, EIF2AK2, ITGB1, EZR, SPRED2, F2R, UACA, ANKRD12, RAD51B,
TNFRSF6B, FERMT1, DNER, PDE4D, CSNK1A1, MAP4K4, EREG, PYGL, SDCCAG8, CDCP1, IFI6, RERE, ANTXR2, IL1RAPL1, SPIDR, RTTN, SVIL, PDE10A, GNGT1, TBL1XR1, TUBB6, PLEKHA4, POTEF, NT5E, TRIP12,
TNFRSF10D, SEMA3A, RFFL, KPNA4, IGF2BP2, S100A6, IFITM1, MYCBP2, PLAUR, MSN, MEF2A, PRDX1, AGTPBP1, SRGN, DDX17, PHLDA1, BNIP3L, IL6ST, KTN1, AREG, SMURF1, DNTTIP1, PRKRIP1, UBXN4, BMERB1

Decreased expression (100):
HSPA5, HSP90B1, PTMA, TMSB4X, CANX, TMSB10, DLG1, GARS1, CALR, SCD, KDM3A, HDLBP, MAP1LC3B, PTPRF, HSP90AB1, OGA, CD44, TMEM123, EPHA4, AHNAK, EFNA5, SPAG9, SRGAP1, LMAN1, PDIA6,
DYNC1H1, PIK3C2A, SMG1, EIF1, ARL6IP1, ZNF217, IARS1, TRIO, ARF1, GOLGA4, SET, PDIA3, WDR45B, LRPPRC, EEF2, NAP1L1, PABPC1, TPT1, CAVIN1, ACTG1, NPM1, TAF1D, GNAS, SEC31A, UBE3C,
GNPDA1, KIF5B, AP2B1, ANKHD1, SMURF2, CNOT1, RAD21, MORF4L2, PPP2R2A, GFPT1, YME1L1, SEMA3C, EHBP1, WASF2, NPR2, HSPA9, RBM39, RPS8, IBTK, PGK1, MYOF, AHNAK2, WSB1, RPL35A, SF3B2,
FUS, MAP4, RPL26, RPS27A, RLF, VDAC1, EPB41, NUFIP2, CSDE1, NUP58, YBX1, HERPUD1, HNRNPH1, RIOK3, TTC3, TFRC, LARS1, SRP54, HERC4, RPL4, P4HA1, SEC63, EIF3A, HOOK2, COPB1
